Set: CPC005 A549 6H-amyleine hydrochloride-10.0
Species: Homo sapiens
Database: Enrichr library LINCS L1000 Chem Pert
Set type: genes differentially expressed after treatment with a drug or compound
Resource: https://clue.io/

Up-regulated or higher (35):
ACTL7A, AP2S1, ABCB6, ATP1B1, BCL6, DUOX2, HTT, PLCE1, MRPL24, BDH2, HTR1B, EIF6, ATP5MJ, CACNA1I, CDH4, AFF1, PLCB3, TMEM161A, CEP76, CYP2E1, C1orf115, ATG3, RENBP, FHL1, CUL5,
FRZB, CDC42BPA, IMPG1, CASP6, NPAS1, CHML, ADCY9, ETF1, RALBP1, EIF2B3

Down-regulated or lower (50):
FXR1 ZYX HESX1 ZNHIT6 FAM193A ZNHIT2 GUCY1B1 CALR ZZEF1 BLOC1S1 POLR1HASP FGA PPWD1 ARHGAP35 ASGR2 RFX1 KCNK5 KDELR2 ARHGAP28 GGTLC2 GUSBP11 IL16 ZPBP NOLC1 CA12
DOK4 NR2F6 TANC2 IGFBP1 BLNK ZNF783 ZNF839 FBXO7 DLEC1 ABHD5 IKBKE CDKN2C ZP2 IGFBP2 PMPCA ZSCAN12 ITGB3 PNLIPRP2 ST3GAL6 TALDO1 ZNF84 ZSCAN16 DR1 ZNF93 AP3S2
